Organism: Homo sapiens
Source: Harmonizome dataset LINCS L1000 CMAP Signatures of Differentially Expressed Genes for Small Molecules
Set type: small molecule perturbation
Association: gene-small molecule associations by differential expression of gene following small molecule perturbation
Measurement: gene expression by L1000 assay

Increased expression (43):
- CD24 (CD24 molecule)
- NQO1 (NAD(P)H quinone dehydrogenase 1)
- RAP1GAP (RAP1 GTPase activating protein)
- 1060P11.3
- SLCO4A1 (solute carrier organic anion transporter family member 4A1)
- CYP1B1 (cytochrome P450 family 1 subfamily B member 1)
- NPTX2 (neuronal pentraxin 2)
- DEPTOR (DEP domain containing MTOR interacting protein)
- RNF167 (ring finger protein 167)
- NDRG1 (N-myc downstream regulated 1)
- BTG1 (BTG anti-proliferation factor 1)
- COMP (cartilage oligomeric matrix protein)
- PTGES (prostaglandin E synthase)
- CD1A (CD1a molecule)
- HMOX1 (heme oxygenase 1)
- MMP7 (matrix metallopeptidase 7)
- FRZB (frizzled related protein)
- TTC3 (tetratricopeptide repeat domain 3)
- CHMP4A (charged multivesicular body protein 4A)
- SAMD4A (sterile alpha motif domain containing 4A)
- SLC7A8 (solute carrier family 7 member 8)
- RARRES2 (retinoic acid receptor responder 2)
- MAT2A (methionine adenosyltransferase 2A)
- MYC (MYC proto-oncogene, bHLH transcription factor)
- IQGAP1 (IQ motif containing GTPase activating protein 1)
- IL1R2 (interleukin 1 receptor type 2)
- CD1C (CD1c molecule)
- ZW10 (zw10 kinetochore protein)
- IL13RA1 (interleukin 13 receptor subunit alpha 1)
- NEBL (nebulette)
- SOX9 (SRY-box transcription factor 9)
- TXNIP (thioredoxin interacting protein)
- TPD52 (tumor protein D52)
- PROM1 (prominin 1)
- PLPP3 (phospholipid phosphatase 3)
- FOSL1 (FOS like 1, AP-1 transcription factor subunit)
- DDIT4 (DNA damage inducible transcript 4)
- ABCB6 (ATP binding cassette subfamily B member 6 (LAN blood group))
- ETS2 (ETS proto-oncogene 2, transcription factor)
- MARCHF6 (membrane associated ring-CH-type finger 6)
- VEGFA (vascular endothelial growth factor A)
- CAV1 (caveolin 1)
- TCN1 (transcobalamin 1)

Decreased expression (26):
ITM2A, ARID4B, MAGEA6, ATF5, CXCL12, CSRP1, INSIG1, KRT18, GNG11, ADI1, MAGEA3, LAPTM4B, BID, GCH1, GDE1, ADAMTS1, BCHE, LMO2, TNFSF10, IGKC, IGL, IGLL3P, NCAPD2, TRIM22, TLR4,
IGHM

Gene list: BRD-K97399794_-666_MCF7_6.0_h_10.0_um
